Gene set: CPC005 A375 24H-pentobarbital-10.0
Species: Homo sapiens
Database: Enrichr library LINCS L1000 Chem Pert
Set type: genes differentially expressed after treatment with a drug or compound
Resource: https://clue.io/

Up-regulated or higher (48):
IFNAR1, TXNRD1, STK38, CRYGB, KIAA0319L, IGF2R, MPZL1, CALM1, CEP76, GABBR2, CALU, IGHMBP2, MTMR7, FSD1, CCND2, CRYGC, TBC1D1, AKR1C3, NRXN2, ASB4, YME1L1, PRDM16, CRYGA, HTR5A, TAPBPL,
HBB, CYP2E1, MAP4K5, ZNF10, CYP1A2, HNRNPH2, APOOL, RBKS, ECPAS, ITGBL1, USP6NL, IQSEC3, JMJD7, CCDC25, CAPG, CD320, CUL9, KDELR2, RNF167, KDM4A, ITCH, PNOC, PTMA

Down-regulated or lower (43):
ADRB3, BAX, ITGA2B, NR2F6, PUM2, CIB2, CNOT8, GMNN, ZNF91, DPM3, CNOT3, WIPI1, PLEKHH3, ARHGAP35, GPX1, ZNHIT2, CUL4B, RNF19A, ARHGAP25, RECK, BCAT1, CD47, TACC2, APOE, ZNF821,
CPNE3, ATAD2, IGFBP2, ELAVL1, MAST2, AFF1, PDIA6, ARFRP1, ETS2, ATP6V1F, NOL7, CMPK1, ELAVL4, ZNF83, SMAD3, C6orf47, ADD3, PNLIPRP2
